# BRD-K76401790_JNK-IN-5A_A375_24_h_10_um

Organism: Homo sapiens
Source: Harmonizome dataset LINCS L1000 CMAP Signatures of Differentially Expressed Genes for Small Molecules
Set type: small molecule perturbation
Association: gene-small molecule associations by differential expression of gene following small molecule perturbation
Measurement: gene expression by L1000 assay

Increased expression (87):
- SLC25A32 (solute carrier family 25 member 32)
- H2BC5 (H2B clustered histone 5)
- CLGN (calmegin)
- S100A2 (S100 calcium binding protein A2)
- KLHL21 (kelch like family member 21)
- RBP4 (retinol binding protein 4)
- PLK2 (polo like kinase 2)
- NR4A3 (nuclear receptor subfamily 4 group A member 3)
- RASIP1 (Ras interacting protein 1)
- HMOX1 (heme oxygenase 1)
- RGS2 (regulator of G protein signaling 2)
- MT1HL1 (metallothionein 1H like 1)
- ASS1 (argininosuccinate synthase 1)
- INSM1 (INSM transcriptional repressor 1)
- ACKR3 (atypical chemokine receptor 3)
- STK26 (serine/threonine kinase 26)
- LRRFIP1 (LRR binding FLII interacting protein 1)
- ZW10 (zw10 kinetochore protein)
- HBEGF (heparin binding EGF like growth factor)
- FOSL1 (FOS like 1, AP-1 transcription factor subunit)
- H2BC12 (H2B clustered histone 12)
- GADD45A (growth arrest and DNA damage inducible alpha)
- MT1G (metallothionein 1G)
- CCN1 (cellular communication network factor 1)
- PMAIP1 (phorbol-12-myristate-13-acetate-induced protein 1)
- PAWR (pro-apoptotic WT1 regulator)
- MT1F (metallothionein 1F)
- BMP2 (bone morphogenetic protein 2)
- H2BC12L (H2B clustered histone 12 like)
- FJX1 (four-jointed box kinase 1)
- H2BC7 (H2B clustered histone 7)
- CASP1 (caspase 1)
- FHL2 (four and a half LIM domains 2)
- 1060P11.3
- KLK10 (kallikrein related peptidase 10)
- SESN1 (sestrin 1)
- SOCS2 (suppressor of cytokine signaling 2)
- MT1H (metallothionein 1H)
- CSRP1 (cysteine and glycine rich protein 1)
- PODXL (podocalyxin like)
- IER5 (immediate early response 5)
- AXIN1 (axin 1)
- RND3 (Rho family GTPase 3)
- LMO3 (LIM domain only 3)
- EGR1 (early growth response 1)
- ATF3 (activating transcription factor 3)
- JUND (JunD proto-oncogene, AP-1 transcription factor subunit)
- KCNK1 (potassium two pore domain channel subfamily K member 1)
- MMP9 (matrix metallopeptidase 9)
- NELL2 (neural EGFL like 2)
- CERS6 (ceramide synthase 6)
- HACD1 (3-hydroxyacyl-CoA dehydratase 1)
- ASAP2 (ArfGAP with SH3 domain, ankyrin repeat and PH domain 2)
- TARP (TCR gamma alternate reading frame protein)
- CHI3L1 (chitinase 3 like 1)
- LAMB3 (laminin subunit beta 3)
- NR3C1 (nuclear receptor subfamily 3 group C member 1)
- SCD5 (stearoyl-CoA desaturase 5)
- GAL (galanin and GMAP prepropeptide)
- DUSP1 (dual specificity phosphatase 1)
- HSPA4L (heat shock protein family A (Hsp70) member 4 like)
- CCND1 (cyclin D1)
- CD47 (CD47 molecule)
- MT1E (metallothionein 1E)
- GAS6 (growth arrest specific 6)
- MAFF (MAF bZIP transcription factor F)
- FLNA (filamin A)
- ISOC1 (isochorismatase domain containing 1)
- CAV1 (caveolin 1)
- DYRK3 (dual specificity tyrosine phosphorylation regulated kinase 3)
- MT2A (metallothionein 2A)
- CD55 (CD55 molecule (Cromer blood group))
- OXSR1 (oxidative stress responsive kinase 1)
- KRT17 (keratin 17)
- DKK1 (dickkopf Wnt signaling pathway inhibitor 1)
- PECR (peroxisomal trans-2-enoyl-CoA reductase)
- FCER1G (Fc epsilon receptor Ig)
- FOLR1 (folate receptor alpha)
- TPM1 (tropomyosin 1)
- ADRB2 (adrenoceptor beta 2)
- COCH (cochlin)
- MICAL2 (microtubule associated monooxygenase, calponin and LIM domain containing 2)
- ARAP2 (ArfGAP with RhoGAP domain, ankyrin repeat and PH domain 2)
- AKAP8L (A-kinase anchoring protein 8 like)
- MYC (MYC proto-oncogene, bHLH transcription factor)
- H1-2 (H1.2 linker histone, cluster member)
- CD14 (CD14 molecule)

Decreased expression (89):
ACAT2, AKR1B10, AKR1C3, ALDH1A1, ALDH3A1, ALDOA, ANK3, ASPH, ATP1A1, ATP1B1, BNIP3, CA12, CCNF, CD58, CDK1, CEMIP2, CNP, COL9A3, CYP1B1, DAG1, DNAJB1, DPYSL3, DYNLT3, EPHX1, ERBB3,
ETV1, FABP4, FABP5, FABP7, FOXG1, FUCA1, FZD7, GAS7, GNG11, GPD1L, GSTT1, HEATR1, HK2, HOPX, HOXA5, HPGD, HS3ST1, HSPA1A, IDH1, IGFBP4, KCNJ15, LAMB1, LGALS3BP, MAGED1, MARCKSL1,
MLLT11, NEDD9, NES, NQO1, PDE4B, PGM1, PLIN2, PLP1, PLPP2, PPIC, PTPRZ1, RASSF2, SCNN1B, SEMA5A, SERPINA3, SFRP1, SLC11A2, SLC16A3, SLC1A1, SLC6A8, SNX1, SPARC, SPOCK2, SPRR3, STK17A,
TCN1, TF, THBS2, TIPARP, TNIK, TOP2A, UBE2A, UBE2C, UGP2, VCAN, VIM, WNT5A, WWTR1, ZCCHC24
